mesalazine-3584
Homo sapiens, Harmonizome dataset CMAP Signatures of Differentially Expressed Genes for Small Molecules

Set type: small molecule perturbation
Association: gene-small molecule associations by differential expression of gene following small molecule perturbation
Measurement: gene expression by microarray

Increased expression (99):
KLHL22, TMEM144, GLYR1, LYL1, EXOSC1, ATP6V0A2, HDAC6, PSG1, LEPR, SND1-IT1, EFNA3, ASIC4, CRMP1, TRIM48, PRKDC, WDR55, ANP32A-IT1, RMND5A, EN2, CDH10, CACNG1, MED28, SOS2, ADAM22, GK2,
FKBP8, ZNF280A, GLDC, RRAGB, RPL23AP32, NR4A2, GSN, CACTIN, ZNF112, ARC, TUBA3C, VCX2, SH3BP2, GP5, GALR3, MAPK10, SEMA4G, BCL2L1, S100A2, FLJ11292, RUNX1, UBQLN4, AKR1C1, ZNF3, RNF122,
SPDEF, ARHGEF2, GRM1, TCN1, HFE, SLC8B1, SNX13, DNAJA4, PKD1L1-AS1, ATM, IKZF4, CDK13, HES2, APLP1, AGPAT2, TP63, GATM, FBXO2, MYL4, MMP25, VIPR1, EPX, NTRK3, ST8SIA3, SCN1B,
HTR4, CCDC57, ZNF551, LLPH, RNF19B, CYP2C8, HIP1, PTGER3, C3, PLCB1, SLC67A1-AS, ADRA1D, TMEFF1, MXD3, AKR1B1, H4C1, VSIG4, TMEM8B, LRP6, GDPD5, CD6, CLTA, EPHB2, POFUT1

Decreased expression (97):
- OLFML2A (olfactomedin like 2A)
- RUSC2 (RUN and SH3 domain containing 2)
- FURIN (furin, paired basic amino acid cleaving enzyme)
- PYCR3 (pyrroline-5-carboxylate reductase 3)
- NPY5R (neuropeptide Y receptor Y5)
- NLGN1 (neuroligin 1)
- URM1 (ubiquitin related modifier 1)
- KCNMB4 (potassium calcium-activated channel subfamily M regulatory beta subunit 4)
- RASAL1 (RAS protein activator like 1)
- FLT4 (fms related receptor tyrosine kinase 4)
- QTRT1 (queuine tRNA-ribosyltransferase catalytic subunit 1)
- PPT2 (palmitoyl-protein thioesterase 2)
- VLDLR (very low density lipoprotein receptor)
- EPYC (epiphycan)
- UBTD1 (ubiquitin domain containing 1)
- NRTN (neurturin)
- PCDHA9 (protocadherin alpha 9)
- CIDEB (cell death inducing DFFA like effector b)
- CWC25 (CWC25 spliceosome associated protein)
- SMR3A (submaxillary gland androgen regulated protein 3A)
- ARRB1 (arrestin beta 1)
- SHARPIN (SHANK associated RH domain interactor)
- TRIM66 (tripartite motif containing 66)
- POLR1F (RNA polymerase I subunit F)
- SLC9A1 (solute carrier family 9 member A1)
- SEMA4A (semaphorin 4A)
- RSPH14 (radial spoke head 14 homolog)
- RHPN1-AS1 (RHPN1 antisense RNA 1)
- BBC3 (BCL2 binding component 3)
- DFFB (DNA fragmentation factor subunit beta)
- CTDP1 (CTD phosphatase 1)
- CUZD1 (CUB and zona pellucida like domains 1)
- TMC7 (transmembrane channel like 7)
- WDR4 (WDR4 tRNA N7-guanosine methyltransferase non-catalytic subunit)
- NOCT (nocturnin)
- FUZ (fuzzy planar cell polarity protein)
- STX1A (syntaxin 1A)
- CD70 (CD70 molecule)
- NACA2 (nascent polypeptide associated complex subunit alpha 2)
- MBTPS2 (membrane bound transcription factor peptidase, site 2)
- ZMAT5 (zinc finger matrin-type 5)
- BTF3P11 (basic transcription factor 3 pseudogene 11)
- H2AC14 (H2A clustered histone 14)
- NCALD (neurocalcin delta)
- GCNT1 (glucosaminyl (N-acetyl) transferase 1)
- SULT4A1 (sulfotransferase family 4A member 1)
- TGFB1I1 (transforming growth factor beta 1 induced transcript 1)
- CUEDC1 (CUE domain containing 1)
- CD82 (CD82 molecule)
- CNGB3 (cyclic nucleotide gated channel subunit beta 3)
- CCNJL (cyclin J like)
- PMM1 (phosphomannomutase 1)
- DNM1 (dynamin 1)
- MICAL1 (microtubule associated monooxygenase, calponin and LIM domain containing 1)
- ZKSCAN3 (zinc finger with KRAB and SCAN domains 3)
- DNAAF11 (dynein axonemal assembly factor 11)
- WDR62 (WD repeat domain 62)
- KLHL25 (kelch like family member 25)
- TFF3 (trefoil factor 3)
- LRRC61 (leucine rich repeat containing 61)
- RPS6KA4 (ribosomal protein S6 kinase A4)
- TBX19 (T-box transcription factor 19)
- PRSS22 (serine protease 22)
- MVD (mevalonate diphosphate decarboxylase)
- SLC22A4 (solute carrier family 22 member 4)
- INF2 (inverted formin 2)
- FKBP10 (FKBP prolyl isomerase 10)
- LRRC20 (leucine rich repeat containing 20)
- FLCN (folliculin)
- GADD45G (growth arrest and DNA damage inducible gamma)
- ZNF137P (zinc finger protein 137, pseudogene)
- USP19 (ubiquitin specific peptidase 19)
- DNAH17 (dynein axonemal heavy chain 17)
- CORT (cortistatin)
- PLD3 (phospholipase D family member 3)
- PADI1 (peptidyl arginine deiminase 1)
- HYI (hydroxypyruvate isomerase (putative))
- DNMT3A (DNA methyltransferase 3 alpha)
- BCL9 (BCL9 transcription coactivator)
- CLN6 (CLN6 transmembrane ER protein)
- TRIM25 (tripartite motif containing 25)
- CALCOCO1 (calcium binding and coiled-coil domain 1)
- GPR143 (G protein-coupled receptor 143)
- CLDN9 (claudin 9)
- VEGFB (vascular endothelial growth factor B)
- GNB1L (G protein subunit beta 1 like)
- TUT1 (terminal uridylyl transferase 1, U6 snRNA-specific)
- CCNK (cyclin K)
- RPL10L (ribosomal protein L10 like)
- DNAJC28 (DnaJ heat shock protein family (Hsp40) member C28)
- CRY2 (cryptochrome circadian regulator 2)
- PCDHGA10 (protocadherin gamma subfamily A, 10)
- FADS2 (fatty acid desaturase 2)
- ANXA2P3 (annexin A2 pseudogene 3)
- ZNF787 (zinc finger protein 787)
- POM121 (POM121 transmembrane nucleoporin)
- C14orf93 (chromosome 14 open reading frame 93)
